Organism: Homo sapiens
Source: Enrichr library LINCS L1000 Chem Pert Consensus Sigs
Set type: genes differentially expressed after treatment with a drug or compound
Resource: https://maayanlab.cloud/sigcom-lincs/#/Download

Up-regulated or higher (249):
LRIG1, PPP1R1A, UBE2E3, MOXD1, STEAP3, FUBP1, COCH, NUCLEOLIN, COL17A1, CCL19, EIF5, CDK6, PPP3CA, TMEM164, KDM5D, HSPD1, LCE2B, AK4, MED1, FBN1, BANK1, FHOD3, HEATR1, SLC16A1, VPS35,
ADORA2B, KLHL41, ATP1A2, LOXL2, ERBIN, CLIP2, RNASET2, PLP2, DGKD, BTK, HOMER1, GPC3, TPM3, CTBP1, SLC6A14, DLD, PRG2, DIRAS3, CRKL, THBS4, RRM1, CRELD2, PPP4R3A, TXNIP, S100P,
EREG, G0S2, STUB1, IPO5, ALDH7A1, NBPF10, LTF, IPO7, CDK14, TSPAN8, PAX5, CAPRIN1, PTHLH, RPIA, CDH11, NT5E, ECPAS, CAP2, DDX21, RAB5C, ADCY1, ARHGEF6, GYS1, CAPN3, IFRD2,
IKZF1, PLAU, DEFA4, NPY, TRPM4, MYH2, KPNA2, DIAPH2, TCN1, PPIF, GALC, IRS1, PTX3, EBAG9, AZIN1, ZCCHC24, CRYBG1, PIN1, PF4, PCDH9, SPRR1B, PURA, ARG1, CILP, FOXN3,
KIF14, MSX1, IL7R, TERF2, FABP5, ITPR3, TRIB2, MYBL1, INSR, RAB14, PRKAR2B, HNRNPAB, CEACAM1, FBN2, GTSE1, DCLRE1C, CEACAM8, LGALS3BP, COL6A3, CXCL14, ATP1A1, MYBPC1, DNAJA3, MKNK2, LOX,
IL6ST, GPM6B, CD19, PAK1, CDC20, EGR3, ABCF2, PLPPR4, UBR5, GLG1, XPNPEP1, MARCKS, PRR7, AZU1, PAEP, OLFM1, PRKDC, CAMP, MID1IP1, ZBTB38, DSC1, ANK2, RCAN1, SERPINE2, CTDSPL,
ZYX, FYB1, SET, RAP2A, PRRX1, ZMYND8, ITGA6, RASA2, POLR3G, SRPX, PTPRZ1, HMGB2, FST, GPRASP1, TSPYL5, KLF10, ADD3, CYBA, CCR7, PRKCA, ACTA1, RIPK2, PDE4B, TNC, TGFBR2,
CNIH3, TRIM2, TLK2, ANK3, PSMD10, FLRT2, SCUBE2, NFKB2, CKM, ZWILCH, LPAR1, HEPH, VPREB3, ACAT2, SLN, GMDS, TNNI2, NAV3, GAS1, AMMECR1, NVL, NEO1, PDZD8, ZBTB18, ZDHHC6,
PIP4K2B, PEG10, PTPRK, APPL2, HP, TCL1A, CELF1, CA2, SCG2, SFRP1, SACS, NRN1, PPP3CB, OSMR, TF, LEF1, EIF3G, PLAT, F3, CHL1, MRPS16, RUBCNL, SPAG1, CARM1, RBP1,
DNAJB6, RPS4Y1, CTSG, EIF1AY, NOLC1, ERAP1, CAST, IGFBP5, ACTN1, YWHAZ, LTBP1, KRR1, RGS17, AP1S2, PRC1, MYH1, SLC35D1, SERPINA5, MYBPC2, S100B, BPI, TMEM38B, PPM1H, IL2RG

Down-regulated or lower (245):
RHOB, APOC1, TSPAN4, VAMP8, C3, PPFIBP2, MAP7, TRPS1, SPINK2, GCLM, EPS8L2, CYP1A2, GSTA1, TALDO1, HMOX1, MS4A4A, ACOT13, G6PD, CLU, FKBP2, LZTFL1, HMG20B, SEMA4A, SGK1, FAM13A,
SCNN1A, RNF13, AMIGO2, CD8A, MYO6, DUSP5, LIMCH1, MAGEA12, RRAS, THBS3, SLC7A7, KDR, BCHE, FOSB, SERPINI1, EMP1, PYCR1, S100A10, PTGIS, ASNS, ITGAE, TFEC, FUCA1, FAM117A, CASP10,
ADAMTS1, CTSS, MYO5C, ADGRE2, ITGAV, ATP6V1D, TMEM41B, ESR1, CD2AP, RAPGEF5, DNTT, PHACTR2, TKT, CD300A, DCTN6, SLCO2A1, MS4A6A, SLC1A1, TCIM, PMP22, RBPMS, HLA-DQA1, UCHL1, TNFAIP3, TLR4,
LPAR6, NBEA, TNFSF13, TRIM16, CFH, COXFA4, ACOX2, NDUFB2, EFR3A, HPSE, MYCL, PON3, FXYD5, MRPS30, TNFAIP2, SORBS2, YPEL5, CD200, ALDH1A1, MSMO1, GPX3, DSP, PRSS21, ACP5, TFDP2,
SQLE, COBLL1, HOXB2, AQP3, BLVRB, RUFY3, REEP5, S100A9, CD14, PDGFD, SCPEP1, VCAM1, HMGCS1, ST18, TSC22D3, MAGEA3, SMAD7, HEBP1, SKP1, PCP4, BLNK, MGP, MANSC1, CBS, CLIC3,
ADA2, NNMT, VSIG4, ADGRF5, RGS5, AMOTL2, FOLR1, S100A8, CES1, ABLIM1, DACH1, KCNJ15, GRIA2, AKR1C1, ETNK1, RGCC, PROM1, TMEM14A, TM4SF1, GATA6, CD163, TMEM267, TGM2, PGD, NEBL,
FXYD2, SPINT2, C1QB, KRT7, ZBED2, TXN, MGST3, AKR1C3, PLS1, STON1, RABAC1, CCR2, DAPK1, FSTL3, GSTP1, RNASE1, FIS1, SFTPD, FPR1, LAMP3, SULF1, GSTO1, ATF3, ATP9A, LAIR1,
EPHX1, TSPAN12, CLIC2, IL32, GCLC, PLS3, LAMA5, SIK1, AQP9, HSPA6, AHR, APBB2, QPCT, GNAS, LAP3, HERPUD1, CD38, SFTPB, PNKP, PLXND1, PVALB, RIN2, CD93, KRT18, SSX1,
AKR1B10, LGMN, CALHM2, CCR1, PPA1, FZD7, SPARCL1, STK38L, CYB5A, IFI30, SC5D, GOLPH3, MERTK, CYP4B1, LRP2, GABARAPL1, ALDH2, RNASE6, PLD3, TXNDC9, CCL18, INA, TES, BMP4, GAS6,
SFTPC, BGN, MAGEA6, SFTPA2, LIPG, DDIT4, SNX11, LACTB2, GPX2, VWF, CXCL10, MKNK1, ADA, ZNF185, HOPX, AQP1, ID4, COMP, NXN, DSTN

Set: ST-4029010
